LJP007 PC3 24H-dacomitinib-10
Homo sapiens, Enrichr library LINCS L1000 Chem Pert

Set type: genes differentially expressed after treatment with a drug or compound
Resource: https://clue.io/

Up-regulated or higher (56):
- ADD3 (adducin 3)
- AGT (angiotensinogen)
- ANPEP (alanyl aminopeptidase, membrane)
- BZW2 (basic leucine zipper and W2 domains 2)
- C1RL (complement C1r subcomponent like)
- CARS1 (cysteinyl-tRNA synthetase 1)
- CRYAB (crystallin alpha B)
- CTSA (cathepsin A)
- DDC (dopa decarboxylase)
- DDIT4 (DNA damage inducible transcript 4)
- DEFB1 (defensin beta 1)
- DHCR24 (24-dehydrocholesterol reductase)
- DNAJC6 (DnaJ heat shock protein family (Hsp40) member C6)
- EIF4EBP1 (eukaryotic translation initiation factor 4E binding protein 1)
- ELF5 (E74 like ETS transcription factor 5)
- FADS1 (fatty acid desaturase 1)
- FADS2 (fatty acid desaturase 2)
- FOXC1 (forkhead box C1)
- GADD45B (growth arrest and DNA damage inducible beta)
- GARS1 (glycyl-tRNA synthetase 1)
- H1-0 (H1.0 linker histone)
- HACD1 (3-hydroxyacyl-CoA dehydratase 1)
- HERC6 (HECT and RLD domain containing E3 ubiquitin protein ligase family member 6)
- HMGCS1 (3-hydroxy-3-methylglutaryl-CoA synthase 1)
- HMOX1 (heme oxygenase 1)
- IGHD (immunoglobulin heavy constant delta)
- IGHM (immunoglobulin heavy constant mu)
- IGKV1-5 (immunoglobulin kappa variable 1-5)
- INSIG1 (insulin induced gene 1)
- ITGBL1 (integrin subunit beta like 1)
- LAMP1 (lysosome associated membrane protein 1)
- LAPTM4B (lysosomal protein transmembrane 4 beta)
- MAGEA12 (MAGE family member A12)
- MAGEA3 (MAGE family member A3)
- MAGEA6 (MAGE family member A6)
- MMP7 (matrix metallopeptidase 7)
- NR4A2 (nuclear receptor subfamily 4 group A member 2)
- PDZK1IP1 (PDZK1 interacting protein 1)
- PHGDH (phosphoglycerate dehydrogenase)
- PLEKHB1 (pleckstrin homology domain containing B1)
- PLXND1 (plexin D1)
- PMP22 (peripheral myelin protein 22)
- RAB2A (RAB2A, member RAS oncogene family)
- RB1CC1 (RB1 inducible coiled-coil 1)
- S100A7 (S100 calcium binding protein A7)
- SELENBP1 (selenium binding protein 1)
- SLC19A2 (solute carrier family 19 member 2)
- SLC27A2 (solute carrier family 27 member 2)
- SLC7A11 (solute carrier family 7 member 11)
- SQLE (squalene epoxidase)
- SQSTM1 (sequestosome 1)
- STAT3 (signal transducer and activator of transcription 3)
- TCEA1 (transcription elongation factor A1)
- TPP1 (tripeptidyl peptidase 1)
- TUBB2A (tubulin beta 2A class IIa)
- TUBB2B (tubulin beta 2B class IIb)

Down-regulated or lower (48):
RPS11, RPL38, COL5A2, DNAJC9, DDX3Y, SPARCL1, ESR1, COL3A1, MECOM, GOLGA8A, TOP2A, RRM2, SCGB1D2, EFNB2, KCTD12, TNNT1, BASP1, MGP, PAN2, DUSP6, EXOSC4, TCF4, CAV1, STMN1, ETV1,
CDK1, P4HA1, SNX10, NR2F2, H4C3, ALDH1A3, CCND2, FXYD6, APOC1, MMP12, TNFSF10, PCP4, ADGRF5, ANXA3, PCLAF, POLE2, UBE2C, EMP1, SCGB2A2, PEG3, ID3, REXO2, MRPS16
